BC-15-BY15_0.01uM
Homo sapiens, Harmonizome dataset NIBR DRUG-seq U2OS MoA Box Gene Expression Profiles

Dose=0.01uM (Novartis)

Set type: drug perturbation
Association: gene-drug perturbation associations by differential expression of gene following drug perturbation
Measurement: gene expression by RNA-seq

Increased expression (9):
- RPL35 (ribosomal protein L35)
- CSNK2B (casein kinase 2 beta)
- DNAJC8 (DnaJ heat shock protein family (Hsp40) member C8)
- CST3 (cystatin C)
- MBD3L2 (methyl-CpG binding domain protein 3 like 2)
- RPL37 (ribosomal protein L37)
- ROMO1 (reactive oxygen species modulator 1)
- DNAI1 (dynein axonemal intermediate chain 1)
- FAU (FAU ubiquitin like and ribosomal protein S30 fusion)

Decreased expression (2):
- SDHA (succinate dehydrogenase complex flavoprotein subunit A)
- BORCS8 (BLOC-1 related complex subunit 8)
